Organism: Homo sapiens
Source: Harmonizome dataset LINCS L1000 CMAP CRISPR Knockout Consensus Signatures
Set type: gene perturbation
Association: gene-gene associations by differential expression of gene A following perturbation of gene B
Measurement: gene expression by L1000 assay

Increased expression (250):
XIC, SMC1A, HOXC6, DEFB1, JPT2, TREM1, SORL1, AKAP12, MAL, PEG3, LSM5, SELL, GPR183, LAMP5, ZDHHC6, GALNT6, RAB11FIP1, CXCL12, CXCL8, ZMAT3, ANO1, CRK, ARID4A, TCN1, DAXX,
SSBP2, C7, HOXC10, TIMM22, CES1, COG7, MAFB, COX7A1, PSMD4, SERPINB9, CLDN10, LRRFIP1, CYP4B1, CRABP2, CRIP1, RRAGD, CFDP1, PELI1, GPRC5A, GPR137B, ACAT2, AFF1, PRPF4, MAP1A, EYA2,
TPM4, KLF7, NUDT9, CDH3, PIR, KLK6, TRAPPC2, CSRP1, SNX11, INSR, ASS1, TMC5, MUC16, GNAQ, CLEC11A, CALB1, PAK1, GUCY2C, TNFSF10, TPBG, IGFBP2, MCOLN1, PBX3, MT2A, KDM6A,
ST3GAL6, SOBP, C1orf54, SLC12A2, ABCG2, SLC6A14, TNFAIP3, MDFIC, UMOD, ZYX, PTEN, NKX2-1, SLC31A2, PROM1, HSPA12A, PUDP, ERAP2, ARFGEF1, RAPGEF5, SKAP2, UCP2, RNF144A, PPP1R16B, AREG, PLIN3,
ARHGAP26, ACOT7, TCF7, SH3YL1, BMP7, SRPX2, NREP, CRABP1, CD93, HIP1, CREB3L1, ANXA3, KLF6, THBD, UBA1, RASSF2, PTHLH, RGS4, ARPC1B, NOD2, OLFML3, SPATA2L, TPPP3, SULT1A1, CDK12,
BRD7, F13A1, BIK, NPHS2, FXR1, ZRSR2, GLDC, HOXB2, EDNRB, STEAP1, SLC4A4, RUFY2, ACTA2, RNASET2, MUC5AC, HCK, COTL1, HCLS1, NCF2, GCA, UQCRH, PCSK5, GCNT3, SLC16A2, IL2RG,
C14orf132, SLC12A1, LYZ, TXN, FLT3, DOK5, LAMC2, NOLC1, MRPL48, CRYBG3, CUX1, NOTCH3, ADD3, QPRT, MUC4, PITPNC1, RGS3, CEMIP, BBOX1, DEPTOR, CALML4, OCRL, MPPED2, ELOVL2, BBOF1,
RCAN1, FAR2, MT1E, UBFD1, HOXB6, FA2H, EMX2, FRY, FBP1, GPX7, CSGALNACT1, CD200, FGF1, LTBP2, MRE11, IDH2, SPRR3, ATP6V1D, HOXB7, HSPD1, PLLP, UBXN7, GRB7, BCL3, ALPL,
CUBN, DNAAF11, NME5, VAPB, SLC16A5, PRR5L, RGS10, SASH1, PHLDA1, AKR7A2, MT1H, MKNK2, SERINC5, HYAL1, ZNF331, CLNS1A, EVI2A, TAF1D, GLIPR1, MAP4K4, PLAUR, KLHL24, BHLHE41, MAGEA12, IQGAP2,
C5AR1, CMAHP, LY86, MACIR, MICB, RAB15, ST6GAL1, DKK1, CFAP20, SMYD2, KLK10, S100A9, PLGRKT, RSL1D1, CLDN8, CETN2, JUND, SHCBP1, COLEC11, AHCY, SEC62, PCCB, NIT2, CAST, IL6R

Decreased expression (249):
RPS4Y1, MAP7, EIF1AY, KDM5D, TPSAB1, TMEM158, DNAJA3, CHAC1, GJA1, JCHAIN, CXCL10, PMP22, CXCL9, CXCL11, PERP, HOPX, GBP1, ADAMDEC1, LUM, GPX3, GRIA2, TIMP3, CHKB, FN1, AZGP1,
DDX3Y, APOD, ID1, DES, PLA2G2A, RHOBTB3, DYNLL1, MB, CKM, PLPP3, YBX3, MAP3K5, SOX9, ASNS, CHI3L1, LDOC1, USP9Y, GNAS, TSPAN4, DSP, HMGCS2, UGT2B17, MMP1, GSTT1, CKAP4,
SLC38A1, PDLIM3, CNN3, TSPAN12, IDO1, HES1, FASN, CALML5, SERPINE2, CPE, BEX3, DNAJC12, AKR1C1, CHPT1, CRCT1, NAMPT, HSD17B2, GNA11, SNAI2, GZMA, CCL19, SCRG1, KRT5, PHACTR2, PLD3,
SCN3A, QPCT, TTN, MTCL1, CLCA1, SFN, CST3, FABP4, AKR1C2, CCND2, SKIC2, PCSK1, ART3, NNMT, PYGL, NPY, SH3BGRL, AKR1C3, WDR7, NPEPL1, KLF5, CD40, PDGFRA, FSTL1, GNG11,
PRDX2, BSG, TXLNA, KRT14, MYBPC2, SYNGR3, TNNT1, GFAP, KLHL41, MGAT4B, CST4, TLE2, C1R, TTTY15, CCNA2, CNPY3, SDF4, ACTA1, PFKM, IGFBP6, SOD2, MYL1, CFB, IFI6, SNX7,
RXRA, TNNC1, MYL2, BNIP3, MINPP1, PKP1, PRKCZ, TPD52L1, ALDH3A2, EHF, CXCL13, FST, KLHDC3, CSF1, PRELID3B, SSR4, IGFBP1, TMEM165, TENT5A, RBFOX2, PPP1R3C, COL6A2, FGFR1, SLC26A2, CXCL14,
RAPSN, MEP1A, G6PD, APLP2, HBD, MAN2A1, KRT16, FOXF2, TNNC2, MMP7, KRT15, GEM, WARS1, TSPAN13, FKBP11, PDE10A, FCER1A, CLDN4, ID3, BAD, COL15A1, ENO3, ELOVL5, PTP4A3, FGFR3,
MYH2, MFGE8, ARNT2, CDK2AP1, FOXA2, ABCC3, NMU, KLK5, CLU, PBX1, STXBP2, ACTC1, PTER, DPYSL3, EXT1, ATP2A2, TNNI1, NOTCH2, MYL11, TNNI2, CA3, SLCO4A1, TCEAL9, PRDX4, LMO3,
CD36, KIF5B, FHL1, PTP4A2, RCAN2, ERBB3, AP1M2, COL4A6, MYOT, IL13RA2, FTH1, AGAP1, EPB41L3, CERK, CNTN1, AGR2, ADARB1, ME1, ATP2A1, KRT6B, SLC39A14, ST18, UBE2M, SLC26A3, NVL,
STK26, KRAS, AXL, PAX6, TBX3, TGM3, AMIGO2, MPC2, CSRP3, IFRD2, DSG1, DPM3, TNNT3, CWH43, GULP1, KCTD5, ITGA2B, SPINK4, ECM1, ALDH3A1, FBLN2, UFL1, PAPSS1, APOA1

Gene set: KRTCAP3
keratinocyte associated protein 3.  (NCBI Entrez Gene Database, 200634)
Link: https://ncbi.nlm.nih.gov/gene/200634
